# BF-94-NX85_10uM

Organism: Homo sapiens
Source: Harmonizome dataset NIBR DRUG-seq U2OS MoA Box Gene Expression Profiles
Set type: drug perturbation
Association: gene-drug perturbation associations by differential expression of gene following drug perturbation
Measurement: gene expression by RNA-seq

Dose=10uM, Ipatasertib, AKT inhibitor targeting AKT1, AKT2, AKT3 (Novartis, 24788740)

Increased expression (39):
- RPS11 (ribosomal protein S11)
- MT2A (metallothionein 2A)
- RPS5 (ribosomal protein S5)
- RPL18 (ribosomal protein L18)
- RPL18A (ribosomal protein L18a)
- TIMP1 (TIMP metallopeptidase inhibitor 1)
- CST3 (cystatin C)
- C19orf33 (chromosome 19 open reading frame 33)
- RPS16 (ribosomal protein S16)
- FAU (FAU ubiquitin like and ribosomal protein S30 fusion)
- RPLP1 (ribosomal protein lateral stalk subunit P1)
- DPM3 (dolichyl-phosphate mannosyltransferase subunit 3, regulatory)
- NNMT (nicotinamide N-methyltransferase)
- LGALS1 (galectin 1)
- GRN (granulin precursor)
- RPL28 (ribosomal protein L28)
- MZT2B (mitotic spindle organizing protein 2B)
- RPS19 (ribosomal protein S19)
- COX4I1 (cytochrome c oxidase subunit 4I1)
- GPX4 (glutathione peroxidase 4)
- RPL13A (ribosomal protein L13a)
- RPL30 (ribosomal protein L30)
- MRPL13 (mitochondrial ribosomal protein L13)
- RPS15 (ribosomal protein S15)
- PMEPA1 (prostate transmembrane protein, androgen induced 1)
- CCN2 (cellular communication network factor 2)
- IER3 (immediate early response 3)
- NPC2 (NPC intracellular cholesterol transporter 2)
- RPL36 (ribosomal protein L36)
- RPL15 (ribosomal protein L15)
- RPL23 (ribosomal protein L23)
- RPS28 (ribosomal protein S28)
- RPLP2 (ribosomal protein lateral stalk subunit P2)
- PSG4 (pregnancy specific beta-1-glycoprotein 4)
- RPS3 (ribosomal protein S3)
- RPL38 (ribosomal protein L38)
- RPL19 (ribosomal protein L19)
- RPL27A (ribosomal protein L27a)
- TAGLN (transgelin)

Decreased expression (31):
- CELF1 (CUGBP Elav-like family member 1)
- EXOSC7 (exosome component 7)
- DDIT4 (DNA damage inducible transcript 4)
- ADGRE5 (adhesion G protein-coupled receptor E5)
- LAMC1 (laminin subunit gamma 1)
- VCP (valosin containing protein)
- ASMTL (acetylserotonin O-methyltransferase like)
- TRIM11 (tripartite motif containing 11)
- ABI2 (abl interactor 2)
- PALM (paralemmin)
- SLC29A4 (solute carrier family 29 member 4)
- NDUFAF8 (NADH:ubiquinone oxidoreductase complex assembly factor 8)
- ADORA2B (adenosine A2b receptor)
- PXMP4 (peroxisomal membrane protein 4)
- UBE2D2 (ubiquitin conjugating enzyme E2 D2)
- JPT1 (Jupiter microtubule associated homolog 1)
- NES (nestin)
- CHAC1 (ChaC glutathione specific gamma-glutamylcyclotransferase 1)
- TMEM201 (transmembrane protein 201)
- HACD1 (3-hydroxyacyl-CoA dehydratase 1)
- SLC7A6 (solute carrier family 7 member 6)
- DHRS2 (dehydrogenase/reductase 2)
- EFNA4 (ephrin A4)
- ASS1 (argininosuccinate synthase 1)
- DDX17 (DEAD-box helicase 17)
- FLNB (filamin B)
- KIAA1191 (KIAA1191)
- HNRNPL (heterogeneous nuclear ribonucleoprotein L)
- ETF1 (eukaryotic translation termination factor 1)
- MRPL18 (mitochondrial ribosomal protein L18)
- USP36 (ubiquitin specific peptidase 36)

Link: https://pubchem.ncbi.nlm.nih.gov/compound/24788740
